Organism: Mus musculus
Source: Enrichr library RNAseq Automatic GEO Signatures Mouse
Set type: genes differentially expressed between conditions of a GEO RNA-seq study

Up-regulated or higher (250):
1810049J17Rik 9130401M01Rik Adap1 Adm Aebp2 Aff3 Agpat1 Amigo2 Ano8 Arhgef2 Armc5 Dok1 Atp11a Atxn2l Axl Bcl2l1 Bcl7c Bhlhe40 Birc2 Brd2 Brpf1 Cacnb3 Carmil3 Cavin1 Cbx4
Ccdc184 Ccdc6 Cd22 Cd70 Cd81 Cd82 Cdk5r1 Cercam Cherp Chpt1 Chst11 Cldnd1 Clip3 Cntnap1 Cobl Colq Coq8a Cpox Cpsf4 Crispld2 Ctsz Cul7 Cyba Cyc1 Cyfip1
Dcaf15 Dctn1 Dennd4a Dennd5a Dgat2 Dlgap3 Dnajc12 Dynlrb1 E2f1 Ebi3 Efna2 Ehbp1l1 Ehd1 Emd Erdr1x Etv6 Eva1c Exosc3 Fas Fbrs Fbxl15 Flnb Fxr2 Galnt2 Gfer
Ggt5 Gm11225 Gm12013 Gm15427 GM17661 Gm37108 Gm4034 Gm5822 Gm6055 Gm8451 Gm9794 Gm9843 Gpr132 Gpr15 Gramd2b Grap Gsr Gypc Hivep1 Hmga1 Hnrnpa0 Hspg2 Icam1 Idi2 Ier2
Ifrd1 Il13 Il9 Inf2 Irf5 Itpk1 Itpkb Jade2 Jarid2 Jun Junb Kcnh2 Kctd17 Kdm2b Kif13b Lad1 Lgals3bp Lipe Lmna Lmo7 Lrrc47 Ly75 Madcam1 Map3k8 Marchf3
Maz Mdk Mex3a Mical3 Mid1 Mif Mknk2 Mlf2 Mob3a Mov10 Mreg Myo1g Nab1 Ncf4 Ndrg2 Nfkb2 Nfkbie Niban3 Nkg7 Nup62 Oaf P3h1 Pcgf2 Pde6a Pdf
Pelp1 Penk Pglyrp2 Phf21a Pias4 Piezo1 Pim3 Plagl1 Plcb3 Plxnc1 Pmepa1 Pofut1 Ppp1r16a Psd Psmb10 Ptov1 Ptpn1 Pwwp2b Rab27a Relb Rhbdf1 Rims3 Rnf126 Rnf19b Rnf43
Rora Rpl41 Rplp2 Rps12-ps3 Rps2-ps10 Rubcn Sac3d1 Sbf2 Scand1 Scin Sdc4 Serpinb9 Sh2b2 Sh3bp1 Sh3pxd2b Dda1 Slc2a6 Slc39a6 Slc6a1 Smad7 Snx11 Sp6 Spata31d1b Spr Sri
Ssbp3 St3gal1 Stimate Stx11 Stxbp1 Syngr2 Sytl3 Tamalin Tap2 Tapbp Tapbpl Tarbp2 Tbc1d10a Tcf3 Tcf7l1 Them6 Thy1 Ticam2 Timd2 Timm13 Tjap1 Tle3 Tmem132a Tmem243 Tmem63b
Tmem63c Tnc Tnfaip3 Tnfsf15 Tnfsf8 Tnfsf9 Tnip1 Tnip2 Tnk2 Tpgs1 Traf1 Traf4 Trp53i11 Tspan3 Ttyh3 Vars1 Vcam1 Whrn Wnt10b Wnt3 Zbtb17 Zfas1 Zfp219 Zfp771 Zmiz2

Down-regulated or lower (250):
Arhgap4, Pcyt1a, Itgb7, Arhgap25, Pou2af1, Rreb1, Ptk2b, Peli1, Xdh, Asb2, Tnf, GM11518, Phactr2, Casp8, Prkd3, Ankrd44, Alcam, Rassf8, Lamc1, Cyth4, Pigr, Egr1, Antxr2, Cpt1a, Fgl2,
Atp11b, Tmem150c, Cdk19, Nek7, Grb7, Cblb, Gvin2, Prkacb, 1600014C10Rik, Etnk1, Treml2, Myo1e, Prdm1, D630039A03Rik, Lair1, Itih5, Emp1, Acap1, Igfbp4, Gm14117, Zfp189, Lamb3, Tmem229b, Plgrkt, Mndal,
Slc37a2, Mapre2, Tasp1, Ppp1ccb, Usp6nl, Ric1, Xbp1, H2-T24, Tes, Ttc39b, Ccr5, Gpr146, Armc7, Ppp1r3b, Srgap3, Stk38l, Sh3bgrl2, Mllt3, Ak3, Epcam, Gm2026, Cxcr6, Pitpnc1, Dip2c, Sipa1l1,
Ppt1, Gm20716, Tgfbr1, S100a13, Pigh, Isg20, Kdm5a, Rem2, Prg4, Rcan3, Kat2b, Ints4, Sp100, Rnasel, Gpr68, Mcoln3, Zfp1004, Gvin1, Grap2, Hivep3, Tmem71, Sec24d, Slc22a2, Ctsw, Kcnf1,
Itga6, Tbc1d14, Ephx1, Col15a1, Pdcd1, Txk, Cers6, Ntaq1, Card6, Hspa12a, Zbp1, Gad2, Syp, Mical2, Nipal3, Tspan14, Cobll1, Zfp608, Gm14305, Gimap9, Lgals3, Klrg1, Ankrd55, Capn3, Nedd4l,
Tmem154, Ptpn22, Fbxo30, Adgrl2, Setd7, Dusp6, F2r, Ripk3, Armcx3, Cap1, Myo1d, Tmem18, Cdh23, Cd28, Zfp655, Arhgef18, Pi4ka, Bach2, Kcnk5, Dcaf17, Ext1, Izumo1r, Pik3ca, Prkar1b, Cd101,
Slc17a8, Abcg3, Nqo2, Ccr2, Prkch, Ablim1, Rgs10, Epsti1, Arl4c, Ptpn12, Capn2, 6430548M08Rik, Ikzf3, Gimap4, Tns1, Tubgcp4, Med20, Atp2b1, Zfp595, Zfp780b, Fgd3, Spin2c, Trav6-3, Irag2, Kdm5b,
Zfp644, Slc43a2, Hsd11b1, Rnf149, Sertad3, Sh2d2a, Specc1, Zdhhc14, Msn, Trbc2, Tmod1, Sh3kbp1, Rps12l1, Kif3c, Mbd5, Bltp1, Gstm1, Kbtbd11, Six6, Rasgef1b, Add3, Apbb1ip, Foxp1, Clk1, Sorl1,
AI467606, Nfkbid, Dpysl2, Rhoq, Tbl1xr1, Pag1, Plac8, Svil, Mgst2, Hsd17b12, Klhl6, Cnp, Ubash3b, Traf3ip3, Zfp866, GM20388, Trbv20, Ptprj, Il10, LHFP, Skap1, Mpp1, Rbmx, Syk, Lrrc51,
Slc44a2, Frmd6, Tmem50b, Igflr1, Lyst, Osbpl9, Sdcbp, Slc25a23, Ifi203, Rapgef6, Pip5k1b, Ndrg3, St8sia1, Lrrc66, Entpd5, Arrb1, Tiparp, Egr2, Capg, Kctd14, Arhgap15, Prkcq, Gm45140, Gbp2b, Slc36a4

Set: Tnf Superfamily Member Costimulation GSE146135 4
Study: GSE146135
